CPC006 HCC515 24H-BRD-K92317137-10.0
Homo sapiens, Enrichr library LINCS L1000 Chem Pert

Set type: genes differentially expressed after treatment with a drug or compound
Resource: https://clue.io/

Up-regulated or higher (155):
PLPP1, HLTF, ASMTL, C19orf53, ACVR1, CD3E, CHRNA9, ZC3H7B, PAX4, CPD, CDHR1, ERAL1, BRAP, AKR1B1, SH3BP5, HLF, ADCY2, CDC40, ATP1A1, RNASET2, BCLAF1, TLCD3A, ATP13A3, APOO, KIF2C,
RUVBL1, CD44, RAP1GAP, ANXA4, FERRY3, CLEC4M, ERG, NRL, DYNLT1, CCR9, ICA1, CDH3, CLDN7, GHR, DICER1, XYLB, PMM2, CACNA1G, EMG1, KRT12, CCL25, TANK, CHMP1B, CEP76, FAIM,
NSMAF, ILK, ANP32A, ABLIM1, HEBP1, HOXA11, PKP3, GRN, ATOH1, HNRNPAB, CACNG5, SEC63, HTR5A, SYK, HSD17B11, HSPH1, HNF4G, CAPG, CLN8, ARHGAP19, PNLIPRP2, CCND1, CETN1, EN1, PLS1,
DHPS, GTF2H3, PTK2B, CLEC4A, ITGA4, ARID4A, DPY19L4, ANKMY1, CDKN2D, HACL2, ATP11A, CYP4F11, AP3S2, CYLD, IFT122, HOMER2, ASPH, CCKBR, GADD45B, AKT1, CCDC144A, ID4, APC2, SIRT3, RAC2,
PLCE1, SDHB, EZH2, KIF5C, ARHGEF3, CREB1, MPIG6B, CCDC106, ESR1, NOSIP, ELAVL1, EPOR, STIMATE, SZRD1, MELK, NKAPD1, LAP3, BDH2, ARHGAP22, HEY1, UGT8, JPT2, HSP90B1, GTPBP1, DCAF11,
DHRS7, CDH15, FBXL12, FGA, GUCY1B1, SYNGR3, AASS, BIRC2, TCP11L1, AHNAK, APBA1, APOE, BLK, ATXN2L, ARHGAP35, KCNJ3, CD300A, AMDHD2, HLA-DRA, PAGR1, TCERG1, KIRREL1, FBL, ABCA4, FUT1,
FLJ42627, CNPY2, ACTG1, BCR, DDX4

Down-regulated or lower (125):
- CALM1 (calmodulin 1)
- PAF1 (PAF1 component of Paf1/RNA polymerase II complex)
- ADD3 (adducin 3)
- KNOP1 (lysine rich nucleolar protein 1)
- CPNE6 (copine 6)
- PRKCI (protein kinase C iota)
- BTF3 (basic transcription factor 3)
- IL1R1 (interleukin 1 receptor type 1)
- SMAD3 (SMAD family member 3)
- OXCT1 (3-oxoacid CoA-transferase 1)
- OPLAH (5-oxoprolinase, ATP-hydrolysing)
- BAD (BCL2 associated agonist of cell death)
- ZNF787 (zinc finger protein 787)
- LSR (lipolysis stimulated lipoprotein receptor)
- PTK2 (protein tyrosine kinase 2)
- ARMC8 (armadillo repeat containing 8)
- GFI1B (growth factor independent 1B transcriptional repressor)
- TIMM17B (translocase of inner mitochondrial membrane 17B)
- APAF1 (apoptotic peptidase activating factor 1)
- CDKL5 (cyclin dependent kinase like 5)
- GAR1 (GAR1 ribonucleoprotein)
- CDK1 (cyclin dependent kinase 1)
- CAPNS1 (calpain small subunit 1)
- LDHC (lactate dehydrogenase C)
- KRIT1 (KRIT1 ankyrin repeat containing)
- SEC61A2 (SEC61 translocon subunit alpha 2)
- GFAP (glial fibrillary acidic protein)
- PVALB (parvalbumin)
- NRP1 (neuropilin 1)
- KIR3DX1 (killer cell immunoglobulin like receptor, three Ig domains X1 (pseudogene))
- ARHGDIB (Rho GDP dissociation inhibitor beta)
- ANKRD12 (ankyrin repeat domain 12)
- CLEC1B (C-type lectin domain family 1 member B)
- ANAPC5 (anaphase promoting complex subunit 5)
- YRDC (yrdC N6-threonylcarbamoyltransferase domain containing)
- ACADL (acyl-CoA dehydrogenase long chain)
- CD47 (CD47 molecule)
- SNTB2 (syntrophin beta 2)
- MARS1 (methionyl-tRNA synthetase 1)
- CNIH1 (cornichon family member 1)
- CD164 (CD164 molecule)
- GPRASP3 (G protein-coupled receptor associated sorting protein family member 3)
- COX7A2 (cytochrome c oxidase subunit 7A2)
- CR2 (complement C3d receptor 2)
- SNX6 (sorting nexin 6)
- ATP5MJ (ATP synthase membrane subunit j)
- EIF5A (eukaryotic translation initiation factor 5A)
- FMO2 (flavin containing dimethylaniline monoxygenase 2)
- GDI2 (GDP dissociation inhibitor 2)
- TRAPPC6A (trafficking protein particle complex subunit 6A)
- LAMA3 (laminin subunit alpha 3)
- HROB (homologous recombination factor with OB-fold)
- EFCAB11 (EF-hand calcium binding domain 11)
- CLEC7A (C-type lectin domain containing 7A)
- ARHGAP33 (Rho GTPase activating protein 33)
- RRN3 (RNA polymerase I transcription factor RRN3)
- GATA3 (GATA binding protein 3)
- NFIB (nuclear factor I B)
- ACTL8 (actin like 8)
- ITGB5 (integrin subunit beta 5)
- PHC1 (polyhomeotic homolog 1)
- DAXX (death domain associated protein)
- AK4 (adenylate kinase 4)
- CASKIN2 (CASK interacting protein 2)
- ZSCAN18 (zinc finger and SCAN domain containing 18)
- CRK (CRK proto-oncogene, adaptor protein)
- CRB1 (crumbs cell polarity complex component 1)
- ARTN (artemin)
- TBC1D16 (TBC1 domain family member 16)
- BTN3A1 (butyrophilin subfamily 3 member A1)
- CHIC2 (cysteine rich hydrophobic domain 2)
- RPL39L (ribosomal protein L39 like)
- COX7B (cytochrome c oxidase subunit 7B)
- ARHGAP32 (Rho GTPase activating protein 32)
- CD81 (CD81 molecule)
- LSM14A (LSM14A mRNA processing body assembly factor)
- ETF1 (eukaryotic translation termination factor 1)
- EPRS1 (glutamyl-prolyl-tRNA synthetase 1)
- FGF18 (fibroblast growth factor 18)
- CDC42 (cell division cycle 42)
- GPATCH3 (G-patch domain containing 3)
- RASA1 (RAS p21 protein activator 1)
- ELAVL4 (ELAV like RNA binding protein 4)
- CCL22 (C-C motif chemokine ligand 22)
- ZSCAN2 (zinc finger and SCAN domain containing 2)
- FGFR2 (fibroblast growth factor receptor 2)
- GPR25 (G protein-coupled receptor 25)
- CD86 (CD86 molecule)
- HBB (hemoglobin subunit beta)
- YKT6 (YKT6 vesicular SNARE protein)
- C2CD2 (C2 calcium dependent domain containing 2)
- ZWILCH (zwilch kinetochore protein)
- CD84 (CD84 molecule)
- COPS8 (COP9 signalosome subunit 8)
- PIP4K2A (phosphatidylinositol-5-phosphate 4-kinase type 2 alpha)
- PGRMC1 (progesterone receptor membrane component 1)
- CLN3 (CLN3 lysosomal/endosomal transmembrane protein, battenin)
- EMX1 (empty spiracles homeobox 1)
- KCNK5 (potassium two pore domain channel subfamily K member 5)
- INHBE (inhibin subunit beta E)
- CENPA (centromere protein A)
- MVP (major vault protein)
- NMT1 (N-myristoyltransferase 1)
- GPR161 (G protein-coupled receptor 161)
- ERG28 (ergosterol biosynthesis 28 homolog)
- B3GNT3 (UDP-GlcNAc:betaGal beta-1,3-N-acetylglucosaminyltransferase 3)
- ERG (ETS transcription factor ERG)
- GABBR1 (gamma-aminobutyric acid type B receptor subunit 1)
- TMEM242 (transmembrane protein 242)
- ASCL1 (achaete-scute family bHLH transcription factor 1)
- RPN1 (ribophorin I)
- EPAS1 (endothelial PAS domain protein 1)
- APPBP2 (amyloid beta precursor protein binding protein 2)
- THAP11 (THAP domain containing 11)
- IRF5 (interferon regulatory factor 5)
- AKTIP (AKT interacting protein)
- STAT5B (signal transducer and activator of transcription 5B)
- ASB1 (ankyrin repeat and SOCS box containing 1)
- ASPN (asporin)
- COPS7B (COP9 signalosome subunit 7B)
- CSNK1G1 (casein kinase 1 gamma 1)
- PVR (PVR cell adhesion molecule)
- ALDOA (aldolase, fructose-bisphosphate A)
- EGFR (epidermal growth factor receptor)
- COPE (coat protein complex I subunit epsilon)
